Gene list: Genes With An Increase Of SUZ12 Binding In Their Promoter Regions In Corpus Callosum Of BN Vs BACHD Mice PMID31015293
Species: Homo sapiens
Database: Enrichr library HDSigDB Human 2021
Study: PMID:31015293
Set type: gene signatures collected for Huntington's disease research
Resource: https://www.hdinhd.org/

Genes (71):
- BROX (BRO1 domain and CAAX motif containing)
- EIF4ENIF1 (eukaryotic translation initiation factor 4E nuclear import factor 1)
- MTG2 (mitochondrial ribosome associated GTPase 2)
- SMG1 (SMG1 nonsense mediated mRNA decay associated PI3K related kinase)
- FNDC7 (fibronectin type III domain containing 7)
- FCGR2A (Fc gamma receptor IIa)
- CHIA (chitinase acidic)
- AIDA (axin interactor, dorsalization associated)
- FCGR2B (Fc gamma receptor IIb)
- AKAP9 (A-kinase anchoring protein 9)
- ITGAV (integrin subunit alpha V)
- IGHV1-69D (immunoglobulin heavy variable 1-69D)
- IGHV1OR15-9 (immunoglobulin heavy variable 1/OR15-9 (non-functional))
- PRR23A (proline rich 23A)
- FMO2 (flavin containing dimethylaniline monoxygenase 2)
- MRGPRX2 (MAS related GPR family member X2)
- SRPK2 (SRSF protein kinase 2)
- SMIM23 (small integral membrane protein 23)
- IGHV2-26 (immunoglobulin heavy variable 2-26)
- PIGK (phosphatidylinositol glycan anchor biosynthesis class K)
- OR8K3 (olfactory receptor family 8 subfamily K member 3 (gene/pseudogene))
- SNAPC3 (small nuclear RNA activating complex polypeptide 3)
- IGHV1-38-4 (immunoglobulin heavy variable 1-38-4 (non-functional))
- IGHV1-18 (immunoglobulin heavy variable 1-18)
- PRSS16 (serine protease 16)
- OR9K2 (olfactory receptor family 9 subfamily K member 2)
- RGS7 (regulator of G protein signaling 7)
- LRRCC1 (leucine rich repeat and coiled-coil centrosomal protein 1)
- ABCG2 (ATP binding cassette subfamily G member 2 (JR blood group))
- PDIA5 (protein disulfide isomerase family A member 5)
- IGHV1-3 (immunoglobulin heavy variable 1-3)
- GYS1 (glycogen synthase 1)
- IGHV1-24 (immunoglobulin heavy variable 1-24)
- SIGLECL1 (SIGLEC family like 1)
- SIGLEC1 (sialic acid binding Ig like lectin 1)
- SERPINB2 (serpin family B member 2)
- INPP4B (inositol polyphosphate-4-phosphatase type II B)
- PRR23B (proline rich 23B)
- EIF4A3 (eukaryotic translation initiation factor 4A3)
- IGHV1-46 (immunoglobulin heavy variable 1-46)
- IGHV1OR15-1 (immunoglobulin heavy variable 1/OR15-1 (non-functional))
- OR10H1 (olfactory receptor family 10 subfamily H member 1)
- CNOT10 (CCR4-NOT transcription complex subunit 10)
- PRR23C (proline rich 23C)
- IGHV1-58 (immunoglobulin heavy variable 1-58)
- PTGFR (prostaglandin F receptor)
- SPOP (speckle type BTB/POZ protein)
- GTF2IRD1 (GTF2I repeat domain containing 1)
- OR10H5 (olfactory receptor family 10 subfamily H member 5)
- SIGLEC24P (sialic acid binding Ig like lectin 24, pseudogene)
- TMEM267 (transmembrane protein 267)
- LGMN (legumain)
- MRGPRX3 (MAS related GPR family member X3)
- IGHV1-2 (immunoglobulin heavy variable 1-2)
- IGHV1-69 (immunoglobulin heavy variable 1-69)
- FBXL17 (F-box and leucine rich repeat protein 17)
- IGHV1OR21-1 (immunoglobulin heavy variable 1/OR21-1 (non-functional))
- KLK1 (kallikrein 1)
- OR10H2 (olfactory receptor family 10 subfamily H member 2)
- RYBP (RING1 and YY1 binding protein)
- IGHV1-69-2 (immunoglobulin heavy variable 1-69-2)
- LRRC8D (leucine rich repeat containing 8 VRAC subunit D)
- MRGPRX4 (MAS related GPR family member X4)
- LOXHD1 (lipoxygenase homology PLAT domains 1)
- IGHV1-8 (immunoglobulin heavy variable 1-8)
- MTMR2 (myotubularin related protein 2)
- ALYREF (Aly/REF export factor)
- FCGR2C (Fc gamma receptor IIc (gene/pseudogene))
- OR4C15 (olfactory receptor family 4 subfamily C member 15)
- CREG1 (cellular repressor of E1A stimulated genes 1)
- IGHV1-45 (immunoglobulin heavy variable 1-45)
